Compound: celastrol
Species: Homo sapiens
Database: DSigDB
Evidence: expression signature from Connectivity Map microarrays

Down in MCF7 cells (26):
ADGRA3, AMD1, ARB2A, B3GNT2, BCL2, CCNE2, CYP1B1, DDX11, DDX12P, DLG3, ERCC6L, FUT9, GGA2, HNRNPD, LOC642846, METTL3, PRR15L, RERE, SKP2, SLC61A1, SLF2, SUOX, TMEM168, TXNIP, UBE4B,
ZMYND8

Up in MCF7 cells (229):
AAK1, ABCC3, ABHD3, ABHD4, ABTB2, ADCY7, ADM, AFF4, AKAP17A, AKR1C1, AKR1C2, AKR1C3, ANKRD12, ANXA1, ATF3, ATF7IP2, AVPI1, BANP, BHLHE40, BHLHE41, BMAL1, BMP4, BMP7, BRF2, CAP2,
CBX4, CCN1, CCN2, CD55, CDKL3, CDKN1A, CEBPB, CEBPG, CGA, CHAC1, CHORDC1, CHST11, CHTOP, CLGN, CLK1, CLU, COL2A1, CREM, CSRP2, DDIT3, DDIT4, DNAJA1, DNAJA4, DNAJB1, DNAJB2,
DNAJB4, DNAJB6, DNAJB9, DNAJC3, DUSP1, DUSP4, DUSP5, EGR1, EIF2AK3, EIF5, ENGASE, EPAS1, EPHA2, ETS2, ETV5, FAS, FBXL14, FERMT2, FICD, FNDC3B, FOS, FOSL1, FOXO1, FUT1, GABARAPL1,
GABARAPL3, GADD45A, GDF15, GEM, GLRX, GOLGA4, GPRC5A, GRB10, GTPBP2, GULP1, HBA1, HBA2, HBEGF, HERPUD1, HMOX1, HOXC13, HSPA13, HSPA1A, HSPA1B, HSPA1L, HSPA4, HSPA4L, HSPA6, HSPH1, ID1,
ID3, IER5, IFRD1, IL15RA, ING1, INHBE, INTS6, IQCJ-SCHIP1, IRS2, JMJD6, KDM3A, KDM7A, KIAA0513, KIZ, KLK6, LARP4, LARP6, LMAN2L, LRIF1, MAFB, MAFF, MAFG, MAP1B, MAP1LC3B, MAP3K14,
MBOAT7, MBP, MCL1, MDM2, MEF2A, MIR22, MIR22HG, MIR612, MKNK2, MOCOS, MOK, MORC4, MRPL18, MUM1, N4BP2L2, NDRG1, NEAT1, NFIL3, NR1D1, NR3C1, NR4A1, NR4A2, NUDC, NUPR1, NXT2,
OSBP, OSGIN1, P4HA2, PALLD, PDLIM5, PFDN4, PGM3, PHF8, PKNOX1, PLAC1, PMAIP1, PMEPA1, PPM1E, PPP1R15A, PPP4R3A, PRNP, RCAN1, RFPL2, RGPD3, RGPD4, RGPD5, RGPD6, RGPD8, RGS17, RGS2,
RIOK3, RMND5A, RNFT1, RWDD2A, S100P, SCHIP1, SERPINE1, SERPINH1, SETX, SH3BGR, SH3TC1, SIK1, SLC12A7, SLC16A6, SLC1A4, SLC30A1, SLC33A1, SLC7A11, SNAI2, SNAP23, SNHG17, SOCS2, SQSTM1, STIP1, SYNM,
TBC1D3P1-DHX40P1, TES, TGIF1, THRA, TMEM135, TMEM39A, TMF1, TNFRSF10B, TRIB1, TRIB3, TRIM16, TRIM2, TSC22D3, TSPYL2, TUFT1, TXNRD1, UBBP1, UBBP4, UBC, ULBP2, USPL1, VEGFA, ZBTB43, ZCCHC8, ZFAND5,
ZFP36, ZNF432, ZNF473, ZNF654
